Set: BRD-K41192068
Species: Homo sapiens
Database: Harmonizome dataset LINCS L1000 CMAP Chemical Perturbation Consensus Signatures
Set type: small molecule perturbation
Association: gene-small molecule associations by differential expression of gene following small molecule perturbation
Measurement: gene expression by L1000 assay

Increased expression (241):
CYTH1, MAST3, LDHC, SIDT2, S100A5, DCUN1D2, TMCC2, SLC9A1, SLC25A44, CTNNBIP1, PRKCZ, PLA2G15, AP2S1, ZER1, SLC25A14, AREG, CTRC, EGR4, DUSP26, ATG9A, AGAP2, BBLN, GSK3B, LUZP1, UBN1,
NNAT, CELA3A, SRF, CDC40, LIMS2, TATDN2, GLRX5, WFS1, SLC2A8, MAP2K3, SPATA2L, KIAA0930, TBX21, CDK11A, ABCA7, ASB6, ATP6V0A1, ATG2A, INS, WFDC8, CLSTN1, YKT6, GYS1, C11orf24, SF3B3,
TALDO1, SNCA, POLB, PIP5K1C, CELA3B, AMPD2, VCX2, NRDC, MUL1, CLTCL1, NDRG3, AHSP, MAGEB2, FAM53C, FGFR3, PALM, STIL, CORT, CRY2, BLCAP, AKAP3, KDM5B, AAMDC, BCORL1, DMTN,
CCDC81, ADGRG3, MIIP, CDKN2D, POLR2L, TCL6, IAPP, PLEKHO2, FAM171A1, HBQ1, NCF1C, HK1, SLC37A4, MFN2, MED27, AP3M2, TMEM127, ASMT, FURIN, FAM117A, SNX6, POU2F2, FXYD7, CTNNBL1, APC2,
ING1, TFPT, EPB42, LRRC15, RAB11FIP1, PRKRIP1, EHD1, UBE4B, C2CD2L, UBE2S, CHST12, EIF4G3, CYB5R3, CTRB2, ENDOG, KIF3C, CCNE1, GDAP1L1, GALNT3, SLC1A5, CYB5R1, PCSK1N, ST3GAL5, RDH8, RASL11B,
EIF2AK2, PHF21A, TRAPPC4, PSME4, RHCE, PSMD13, MYCL, FBXO7, PRUNE1, RBM38, HSF2, ZNF783, PLEKHM1, NOSIP, PLEKHF1, ITGA2B, NENF, PTPRN, GNG7, EIF4EBP2, HEXIM1, IFI30, IL18RAP, PITRM1, MARCHF8,
SEMA6C, CCDC186, GMPR, ARPC5L, ACOT7, TKTL1, ATG13, PIP4K2C, PCBP3, GNAZ, HTR6, TFIP11, CUZD1, PPP1R7, COMP, KLHL21, ALAS2, ZNF142, TIAM1, MMP17, TBC1D13, OTUD3, TAX1BP3, KDELR2, ACTL6B,
HINFP, TBPL1, ARHGAP17, ACTR5, SRP54, AURKC, G6PD, SEC16A, HMCES, KLHL26, CLCN1, MAN2A2, CPA2, OGFOD2, SLC6A8, CPA1, MMP1, ACTL7B, CTRL, CERK, IFT122, MED9, DEFB126, CD7, PTGDS,
AURKAIP1, SETD3, CELA2A, WRAP53, CNOT9, MARCHF2, KCTD5, BIK, BSCL2, SPAG11B, REG1B, LAMP1, VWA5A, CDK5R2, EXT2, PRSS1, PADI4, REEP2, GPATCH3, NRGN, PNLIP, TCEAL4, AAR2, RAD9A, ATP2A3,
ZFP36L2, CCND3, SUCO, HAS1, SPINT2, PRSS8, LRP3, HIF3A, FAM53B, CEP104, PHTF2, DGKZ, KIF1B, RTN3, MAGED1, PLEKHB2

Decreased expression (194):
DELE1, SS18, INVS, MCPH1, MORC4, CHD9, TUSC3, ZNF343, COMMD10, ANKFY1, COQ9, RNF39, MBTPS2, PDPR, RPS27L, HOXB7, NOL8, CLEC4E, ADCY7, PIEZO2, TIA1, LIG3, NF1, STAU2, TMOD2,
CCDC102B, A4GNT, GABPB1, GPHN, FZD6, ZNF12, MATR3, TRIM22, REV1, TRMT13, SNORA21, SH3BGRL, CYP2C18, MAGI1, RMND1, TSEN2, BTF3, FRMD8, GDF10, DCLRE1C, LOC730101, DCPH1, SPINK5, BMAL2, NFKB1,
MRPS30, ST8SIA4, LIMD1, ZBTB35, THRB, IL20RA, CCDC91, RAD50, ZNF76, SBSPON, DSG3, DYM, RGS1, HAUS4, IL19, NEAT1, ZNF665, FKTN, SCCPDH, PURA, HDGFL3, FNTB, CCKAR, RBM26, ADORA2B,
GATB, RAN, HHAT, HNRNPK, SUCLG2, ARID5B, SMAD4, HEMK2, TASOR, RBM39, TSR1, MECOM, SUCLA2, METTL17, SLC39A6, MPDZ, ATR, OPRPN, AKAP1, SNX7, SCAF8, TLCD3A, ZNF23, SRSF1, DARS1,
MYC, CST5, ARL5A, SNRPD1, SREK1, ZNF557, ADAT1, ME2, ZBTB1, TAF9, PMS1, SEMA7A, TBR1, DUSP12, CANX, UTP25, FAS, MRPS28, CEP83, GPR15, ZFR, ZNF221, BPHL, LIMS1, DPY19L1,
CLIP1, NFYB, BCL6, HSPA4L, DDR1, EEA1, VPS13C, CSAD, IER3IP1, SCRN3, FPGT, APBB3, TCERG1, GTF2H2B, TRIM9, SCP2, NREP, ADCY6, TLR2, FOXD2, SRP9, KIF5B, APEX1, PCBD1, ATRX,
TMEM260, PTPN3, FBXO38, PEX12, CEP41, RBFA, SRSF7, ZNF623, HHLA1, GTF2H3, HSBP1, FOXD1, THG1L, ZNF573, EGFR, C1orf56, ELP3, ZNF354A, HNRNPA3, MRPL3, GBE1, MLLT11, EXOC5, ZFP30, DPH5,
RORC, DENND4A, NME6, ADAMTSL4, LYRM2, ETV1, PDE3B, ADGRL3, NSA2, ZMYND11, HFE, ZNF239, HNRNPC, METTL25B, DHX58, RBBP4, TMEFF1, GPLD1, GLTP
